Organism: Homo sapiens
Source: Harmonizome dataset CMAP Signatures of Differentially Expressed Genes for Small Molecules
Set type: small molecule perturbation
Association: gene-small molecule associations by differential expression of gene following small molecule perturbation
Measurement: gene expression by microarray

Increased expression (99):
DNAAF1 HS6ST1 ATP13A2 OAS2 LRRC20 GALNT3 COX6A2 RECQL5 GABRQ APOE PDK4 ABCA7 CHRNG COL2A1 CLCF1 RBFOX2 CD59 CYP19A1 F12 ING2 ANK3 ADARB1 FBXO22 RRBP1 RHCG
RNF39 OGFR STAT2 SLAMF1 NLRP1 FGD1 FGFR2 IFT70A TRPM1 EPYC USP7 HFE LOC390998 CCL22 C1orf105 WDTC1 PAPSS2 ALDH4A1 EXTL3 CTNNA1 DLGAP4 CCN1 GIPC1 DDR1-DT TRIM62
ADTRP CLEC4A STOM ALDH1B1 POFUT2 PML PLAAT2 RUNX1 CREM CEACAM6 NFKBIB HLA-DMB L3MBTL1 SLCO2B1 MYCL TCL1A SH3PXD2A PSG9 GPATCH4 IFNA17 RGS5 CES3 TRIM10 DDX28 SULT4A1
FAM169A ALOX12P2 REC8 TBKBP1 CTSZ SLC18A2 ADA2 ADAMTS13 NLE1 XDH MUC3A MEFV MB NOD2 KCNQ1 CCL21 SLC7A8 TRBC1 CCR9 MET NPFFR1 PLBD1 NCALD MAGEH1

Decreased expression (100):
ADAM23, ARHGEF1, BAMBI, BPNT2, C1orf21, C5, CARF, CENPT, CEP295, CILK1, CTDSP1, CYP20A1, DEPTOR, DNAL4, DPY19L2P2, DTWD1, DUSP2, DYNC2H1, ECI1, ELP6, EPHX1, ETV4, F3, FAM204A, FANCF,
FBXL15, FES, GEM, GPATCH2, GRINA, GUSBP3, HIPK2, HOMER1, IFIT1, IFIT2, IMPDH1, IPO8, ITGAV, LIMD2, LIN37, LINS1, LOC157562, LRRC42, LRRK1, LSM14B, MAP1S, MAP4K3, MATK, METTL25B, MGC12488,
MICALL2, MRM1, MTHFD2L, MX1, MYBBP1A, NRBP1, NTSR1, PEX26, PHACTR4, PIGA, PISD, PMS2P2, PNRC1, PPIEL, PTDSS2, RELB, RNF123, RNF126P1, RPAP1, SCAP, SEMA3G, SGTA, SH2B2, SH2D3C, SLC10A3,
SLC12A9, SLC31A1, SLC9A8, SMG1, SP140L, SPAG1, SPRY1, STK25, STX1A, TCN1, TEP1, TESK1, TGM5, THBS3, THOP1, TRAPPC11, TUBB2A, VCPKMT, YIPF1, ZDHHC18, ZMAT5, ZNF215, ZNF354A, ZNF432, ZNF493

Gene set: apramycin-2914
